Organism: Homo sapiens
Source: Enrichr library RummaGEO DrugPerturbations 2025
Set type: genes differentially expressed after treatment with a drug or compound
Resource: https://rummageo.com/

Up-regulated or higher (362):
TRIM44, MDK, REC8, THOC2, FLT3, CACNB3, ITGA1, EPB41L2, UBE2NL, PTPN3, PAX2, CTHRC1, CTDSPL, ATP9A, SOCS2, SMAD5, SEPTIN6, CMTM8, MYADM, PCDH10, TCF7, DNAJC6, ANTXR1, BCHE, HOXB4,
KIF5B, RAD50, P2RX6, CTSH, HOXA11, PNN, ZNF423, SMC6, ABCA1, CSMD1, TRPS1, MEX3A, GAPT, MAP3K5, BTN2A2, NRL, REG4, NUDT8, ADAMTS1, CHRDL1, RTL6, IGFBP5, BCOR, BCL11A, HNRNPH2,
DYRK3, ZNF704, ACCS, HDAC2, ZC3H13, SYCE1L, FHIT, RUNX1T1, ACTN1, CCND2, SHFL, WAC, KIF7, STAP1, PTER, STAT5A, DGKG, SMIM14, RPP30, TOP1, ARSD, SKIDA1, TLK1, PPP1R12A, THEMIS,
FRMD6, TESC, MSRB2, CYTIP, NINL, HNRNPH1, MX2, LACTB2, IGSF8, AKR1C2, MAP7, MTUS2, HNRNPA3, RIBC2, ZNF711, NIPSNAP3B, INSR, SEC63, TSPAN5, FGD5, PPP3CA, PCDHB12, EPAS1, ETV6, PEX3,
ACY3, HOXA10, PELI2, ZBTB16, USP46, SOX12, NFATC1, SMC1B, GSTP1, SEC31B, HNRNPM, ZBTB10, ZCCHC2, KDM5C, SMIM44, CHGB, IFI27L2, FGFR1, DNMT3A, XCL1, PRXL2A, PPIL4, TNFAIP2, C9orf40, PDGFRB,
STEAP1B, ITGA6, KLHDC9, BPTF, PLAGL1, MSL3B, TCFL5, ETV5, SKOR1, PXDN, ZNF608, AZIN2, MUC4, ZFYVE28, RNASE1, PTPRD, IL18R1, CD59, KIAA0040, GAL3ST3, CTCF, CITED2, CD55, TFAP2A, ANKRD50,
TGIF1, RAB27B, PRKD3, CTNNA1, STAT6, ARHGAP21, FYB1, ARL4D, SPRED1, MBNL2, ZNF165, HOXA5, BACE2, NDN, GXYLT2, PLEK, RIPOR1, RAB38, HERC5, CPNE2, DTX1, CHPF, ARHGAP32, CDH2, ADA2,
SERPINE2, HOXA9, SH3KBP1, PLEKHG1, RDH10, MB21D2, PABPN1, HOXB3, SENP2, IGF1R, SLC17A9, KCNS3, GPRIN3, HBS1L, UROC1, ZBTB7C, CLDN5, KLHL4, KCMF1, AGPAT4, TLE4, PPIF, NEURL1, EFEMP1, MRPL51,
ADI1, ATP8A2, FXR1, CKS2, NFIA, CD200, SMC4, TCEAL4, RHOU, PABPC4, HOXA4, SKAP1, DAPP1, NRXN2, SLC16A2, SLC43A2, CCNI2, ENPEP, CDKN2A, ELP5, PPA2, IL7R, TCF7L2, AEBP1, RNASE4,
EIF4G1, SH2D1A, ZNF257, TCEA3, TBXT, DCAF8, GALNT2, TMEM131L, ADAM30, SNX3, PKP1, ZNF503, PDZD7, PMEPA1, TIMP2, IRS2, HOXA1, IL17RA, CDKN2B, STRA8, PNISR, HOXA3, AJAP1, CR2, RTKN2,
PRPF38B, RNF146, CDK2AP1, HACD4, DNAJC1, NETO1, IKZF4, EOMES, TIRAP, NDST3, ZRANB2, DACH1, PCCA, ZNF395, BMPR1B, SMG7, BAALC, CACNA2D4, MAP3K20, PDE9A, TMEM106B, PAX8, SERINC5, ZDHHC14, ALKBH3,
FYCO1, XG, HIF1A, SLFN12, CLEC1B, POU4F1, CTSG, SLC44A1, TNFRSF8, CD99, SLFN5, P2RX1, CCDC66, H4C15, GFRA1, CDCA7, KCTD1, APBA2, SWAP70, TSC22D1, BMPR2, ARPP21, SEPTIN8, EFNA1, JDP2,
ELMOD2, ZNF616, ENOX1, ADTRP, PRKCI, DNTT, CD1E, CSNK1G3, CNOT6, TTC14, EVPL, PHF10, ARHGEF17, IRX3, AKR1C1, SORBS3, CEP70, HRH2, RGS6, SLC35F3, RAB13, EPCAM, KIF3A, STXBP5, L3MBTL3,
MPRIP, MYO1B, GZMA, POGLUT2, SECTM1, CTAGE1, PTGER3, UHRF1, ITM2A, PCGF5, PLAAT3, MAGED4B, ARMCX1, MMP12, ENAH, SELL, CREB3L2, RAB21, ALDH3B2, LMO2, NUTF2, TMEM271, DEPP1, JAK1, STAB1,
MTERF1, PSAT1, TFDP2, QPRT, STMN2, KHDRBS3, ZFX, TCEAL8, CLEC4A, IQGAP2, TSPYL5, USP7

Down-regulated or lower (276):
MRPS6, RBL2, TMOD3, ARAP2, MMRN1, LRPPRC, ITPRID2, PROX2, METTL15, MRPS21, SCN9A, SLIT3, LITAF, GOLGA8M, ABHD5, NRIP3, RASGRP1, BNC2, NDFIP1, SLC25A36, JAZF1, NIBAN1, EIF4E3, CD44, USP9Y,
SNAI2, CLVS1, SRI, PON2, NSDHL, AP5S1, SORD, OSBPL3, CUX2, CD2, DUSP9, STARD4, DDX3Y, ATP2B4, RPS24, C12orf75, TMEM18, SYNE1, SLC2A13, LGALS1, PDGFRA, DCTPP1, IL32, RNF13, VOPP1,
NDUFA9, MDM2, GOLGA8O, TRAF3IP2, PTPRC, CYP4V2, TMEM233, DNAJC12, FGF9, S100A10, CD63, COX7A2L, TMEM59, CD70, RBBP8, STYK1, PLLP, BIRC3, PRMT7, APPL1, MYO18B, ORMDL2, SAMHD1, TSPAN2, ISCA2,
RALGPS2, WDR6, ACKR3, SNTB1, MRPL41, PDGFD, SPCS3, SULF2, PTPRG, GBP5, ATP6V0E1, LATS2, PYHIN1, RBM38, ID3, FAM241A, ANTXR2, NOX5, NSD2, RPL14, ADORA2A, PIKFYVE, SVIP, TMT1A, EPHA4,
NPL, RPL35A, ARL4A, KLRB1, MRPL11, DPY19L1, RCAN3, HSD17B11, RPL27A, RPL41, SEMA4A, CFH, TNFRSF10C, SMPD3, STK17A, ATP1B3, TGFBR3, NDFIP2, DSTN, TMBIM4, IPO11, TMED5, TNFSF8, RASD1, ERC2,
POU2F2, ATP10D, CD38, AACS, CD109, USP15, CD52, TRIO, ERBB4, EIF4E2, MRPL57, LMNA, SRGN, RORB, FHDC1, EMB, SPECC1, FIS1, FAM81A, RNF103-CHMP3, ANXA2, NDUFB2, MAD2L2, CTNND1, FAM169A,
MAGOHB, ASPH, TMEM223, NCEH1, PKHD1, EMP1, NRAS, RPS3, SLC2A3, RETREG1, CHURC1, PRNP, RPS6KA3, MB, GPR65, CHRNA6, NEXN, STARD13, RPAIN, POLR3K, MRPS33, REEP5, CMBL, S100A6, FUNDC2,
FBLN2, AHNAK, TXNIP, TUBA1A, TPST2, CISD1, PSMA7, CTSO, C5orf63, YWHAQ, KCNQ5, CXCR2, PLEKHG3, ECPAS, CACNA1E, RPL37A, H1-3, GBP4, DPYSL2, ZNF541, PI16, CDH4, PTPDC1, NAA10, STK33,
PRSS21, CAMK4, KLF7, DDTL, TAF11, AMOTL1, MTMR2, CDC50B, SLC39A8, ESR1, SIPA1L1, GALNT3, MSRB3, SNCA, COASY, CTBP2, NTMT1, GPR183, WFIKKN2, COA1, ANKRD44, FXN, RND3, TLX3, TAGLN2,
CMC2, CCDC69, RPS5, RPS10-NUDT3, TOMM22, ZNF214, CDC42, SRSF8, HTRA1, SPOCK2, PLEKHA2, DNAJC15, TLR3, ADGRG7, DHX34, SPINK2, RPSA2, FAM24B, HIGD1A, TRMT112, ARHGEF3, HECW1, S100A4, CXCR4, FBXW7,
NME1, IL21R, KMO, KDM5D, PRDX5, HMGN3, GPX7, GBP2, PTPN14, CCR7, PGK1, SDHAF3, ZNF215, ZMAT3, LRRFIP1, TMA16, ATP5MJ, ICA1L, MSMO1, WHRN, EIF1AY, INPP4B, GOLGA8N, GLRX, RPS4Y1,
SESN1

Set: GSE218060 5 V 6 DECITABINE HUMAN
Study: GSE218060
